Organism: Homo sapiens
Source: Harmonizome dataset Carcinogenome Chemical Perturbation Carcinogenicity Signatures
Set type: small molecule perturbation
Association: gene-small molecule perturbation associations by differential expression of gene following small molecule perturbation
Measurement: gene expression by L1000 assay

Increased expression (35):
- GPER1 (G protein-coupled estrogen receptor 1)
- NUDT9 (nudix hydrolase 9)
- PAF1 (PAF1 component of Paf1/RNA polymerase II complex)
- PNKP (polynucleotide kinase 3'-phosphatase)
- GSTZ1 (glutathione S-transferase zeta 1)
- RRS1 (regulator of ribosome synthesis 1)
- NOSIP (nitric oxide synthase interacting protein)
- P4HTM (prolyl 4-hydroxylase, transmembrane)
- STK10 (serine/threonine kinase 10)
- MOK (MOK protein kinase)
- BZW2 (basic leucine zipper and W2 domains 2)
- MAP7 (microtubule associated protein 7)
- STIMATE (STIM activating enhancer)
- GATA3 (GATA binding protein 3)
- DYRK3 (dual specificity tyrosine phosphorylation regulated kinase 3)
- CASP2 (caspase 2)
- CRTAP (cartilage associated protein)
- TIAM1 (TIAM Rac1 associated GEF 1)
- FPGS (folylpolyglutamate synthase)
- KIF20A (kinesin family member 20A)
- NSDHL (NAD(P) dependent 3-beta-hydroxysteroid dehydrogenase NSDHL)
- WDTC1 (WD and tetratricopeptide repeats 1)
- LOC122526780 (uncharacterized LOC122526780)
- LPAR2 (lysophosphatidic acid receptor 2)
- CYP2A6 (cytochrome P450 family 2 subfamily A member 6)
- PLA2G12A (phospholipase A2 group XIIA)
- SARS2 (seryl-tRNA synthetase 2, mitochondrial)
- MECR (mitochondrial trans-2-enoyl-CoA reductase)
- IKZF1 (IKAROS family zinc finger 1)
- IL23A (interleukin 23 subunit alpha)
- FOS (Fos proto-oncogene, AP-1 transcription factor subunit)
- E2F8 (E2F transcription factor 8)
- SRPRB (SRP receptor subunit beta)
- INTS7 (integrator complex subunit 7)
- FOXC1 (forkhead box C1)

Decreased expression (35):
- DHRS7 (dehydrogenase/reductase 7)
- GNAS (GNAS complex locus)
- HSD17B11 (hydroxysteroid 17-beta dehydrogenase 11)
- SLC35F2 (solute carrier family 35 member F2)
- TSPAN4 (tetraspanin 4)
- CDC20 (cell division cycle 20)
- FABP5 (fatty acid binding protein 5)
- FGFR4 (fibroblast growth factor receptor 4)
- ZMIZ1 (zinc finger MIZ-type containing 1)
- RALA (RAS like proto-oncogene A)
- LDHD (lactate dehydrogenase D)
- KDM3A (lysine demethylase 3A)
- CCNB2 (cyclin B2)
- MAPK13 (mitogen-activated protein kinase 13)
- FBXL12 (F-box and leucine rich repeat protein 12)
- CAB39 (calcium binding protein 39)
- VDAC1 (voltage dependent anion channel 1)
- WASHC4 (WASH complex subunit 4)
- UBE3C (ubiquitin protein ligase E3C)
- CELSR3 (cadherin EGF LAG seven-pass G-type receptor 3)
- TM9SF3 (transmembrane 9 superfamily member 3)
- HERPUD1 (homocysteine inducible ER protein with ubiquitin like domain 1)
- LSM5 (LSM5 homolog, U6 small nuclear RNA and mRNA degradation associated)
- ST6GALNAC2 (ST6 N-acetylgalactosaminide alpha-2,6-sialyltransferase 2)
- MUC13 (mucin 13, cell surface associated)
- SCAND1 (SCAN domain containing 1)
- OXA1L (OXA1L mitochondrial inner membrane insertase)
- ITGB1BP1 (integrin subunit beta 1 binding protein 1)
- CRNN (cornulin)
- EFNA1 (ephrin A1)
- GDPD5 (glycerophosphodiester phosphodiesterase domain containing 5)
- TXNDC9 (thioredoxin domain containing 9)
- ICAM3 (intercellular adhesion molecule 3)
- MT1H (metallothionein 1H)
- SP3 (Sp3 transcription factor)

Set: CRCGN013_HEPG2_24H:F02
ethyl alcohol 21.2 um perturbation at 24 h in HEPG2 (Carcinogenome)
